STK10
Homo sapiens, CM4AI KOLF21J CRISPRi Gene Perturbation Atlas, Harmonizome

Up-regulated genes (285):
LOC124903233 TBX1 PRKAA1 FOXA2 OTOF LRRN4CL VPS25 ZNF496 MRPL35 LRP11 ORMDL2 PYCR2 DNAAF8 SLC5A7 SLC12A3 PRR29 C18orf54 KCND3 WDFY4 STOML3 CGB3 CPLX1 GRAP CYP2E1 GYPB
CFAP263 THSD8 F2 STING1 PCDHA1 BMP10 NPFF EIF2B5 SPANXN3 ENDOG TXNDC8 SPINT4 ARL13A MMP3 OR13G1 LCN1 DNAI2 AIPL1 POU2AF1 HTRA4 SPACA9 MDFIC2 DRD2 CCNB3 PRPH
MYBPHL GNAT3 GTPBP2 PKP4 TRMT1L CATSPERH GRAPL DYNLRB2 DFFB RGL4 FRG2C ALOXE3 CACNG1 PRICKLE2 ADGRD1 TXNDC9 PABPC1L2B COL6A5 PQBP1 CD52 MYADML2 NR1I3 EXD2 TH SERP2
RHCG ACSL5 LRRC26 SPDYC CACNA1S TNS4 VMO1 ATP6V0D2 IFIH1 ZNF99 KCNU1 ITPRIPL2 MAFG SPTBN2 MRPL53 FOXG1 CYP11A1 TUBGCP5 SMPD3 HBA2 STMN4 PADI1 GASK1B SPANXN2 CD93
MGAT1 SLC2A5 ASCL5 EPCIP IGIP MKX CCDC7 OR13A1 STK36 OVCH2 ARID3B TMEM215 B4GALNT2 ZC2HC1B TTBK1 RGS8 SLC16A4 BPHL NOTCH2NLB PIGU CCDC38 LMX1A DENND5B SPMIP10 TGM3
CTAG2 GFY CXXC4 SIM2 P2RY13 CLEC4C GPR151 GOLGA6B DNAAF6 KLHDC1 PHRF1 DHODH KCNV1 CDH13 MYO1G SIGLEC7 OLAH CA1 CD8B2 SRARP IL36R ORM2 OR2L2 MYMK RSPO3
PIWIL3 IFITM10 LGALS7B ARHGDIG HTR6 LOC102724877 CLEC1A CCIN BEST1 MTERF1 ITIH5 SNRPB FOXR1 TNFRSF18 PNLIPRP1 CDH17 UBA6 HAPSTR2 GRIA2 ZNF492 TMEM255A IRF8 GLTPD2 TBC1D3L GOLGA6A
SMPD1 MYO5C RYR2 ARHGDIB SERPINB12 MTMR11 MS4A4E DOK7 ABCA10 ZNF534 GAL3ST2 GMCL2 PLEK2 CLIC3 FAM3D CPN2 CAPSL LY6H DPEP2NB CYTH2 GSTT4 XAF1 CCN5 NOX1 GBA3
TACR1 LRRC73 RUFY4 FMNL1 GRIN3A VSTM1 PHF24 YY2 GPR150 BPIFC BARHL2 ADGB SLC6A17 TPM4 RNF8 HDC TUFT1 FGF2 LY6G6C WDR76 SMPX ZNF648 MYO1A GCOM1 ERAP2
IL1B FGF7 ULK4 CTAGE1 PLCH2 IL6 SMCR8 KLHL1 LRRC3 KCNA6 PPP1R3A INHBA BTNL8 TEX38 FOXD4L5 CCL24 ODAD1 CRH DAGLA SLC39A13 ST6GALNAC4 TBPL2 KLHL35 NDP HRG
ASB12 PDF TRIM74 SCUBE3 SF3B1 DMTN TDRD10 H4C12 SERPINE2 RBBP5 PFKM CDCP2 LOC124906010 UBE2U NUPR1 ARNT2 XRCC4 TBC1D19 HTR3E SLC11A1 MAPKAP1 PCDHGB1 PHTF1 KASH5 PRM1
WNT4 CCDC9B ABCC11 SPINK13 ADAM2 SYNPR WFDC13 MTG1 IMPACT SLC52A1
